Organism: Mus musculus (genes given as human orthologs)
Source: ChEA3 benchmark signatures
Content: genes that go up after a single transcription factor is knocked out, knocked down or overexpressed (GEO study)

Genes (285):
ABCC3, ABHD1, ABHD5, ABHD8, ACACB, ACAD10, ACOT1, ACSL5, ACTG1, ADI1, ADSL, AHSA1, ALAD, ALAS1, ALG5, AMDHD1, ANGPTL4, ANP32A, AP4S1, APCS, APOA4, APOBEC1, AQP8, ARF5, ARRB1,
AS3MT, ASL, ASPA, ATAD3A, ATP6V0A2, B3GALNT1, BOD1L1, BPNT1, BRAP, BRD7, C1QTNF4, CABP7, CAP1, CBR1, CCDC91, CCNQP1, CDK18, CELA1, CHCHD4, CHD1L, CISH, CLDN14, CNMD, CNOT8, COL17A1,
COPS4, COX6B2, CRCP, CRELD1, CRELD2, CRLF2, CTNNBL1, CTSE, CYP17A1, CYP26A1, CYP39A1, DBP, DCLRE1A, DCPS, DEDD2, DMAC2, DNMBP, DSTN, DUSP1, DUSP14, DYNLL1, ELMOD3, ELOVL1, ELOVL5, ELOVL6,
ERCC3, EYA2, FAHD1, FAM107B, FAM20B, FAM32A, FAM3C, FBXL6, FDX1, FKBP5, FLNB, FMN2, FMO1, FURIN, FUT8, FZD8, G0S2, G6PC1, GADD45A, GADD45G, GALNT11, GBGT1, GCK, GDE1, GDPD3,
GMNN, GOLIM4, GOT1, GPCPD1, GPT2, GPX7, GREM2, GSTA1, GSTA2, GSTM2, GSTM3, GSTM4, GSTM5, GUSB, GYPC, GYS2, H4C3, HAL, HDHD3, HEXB, HJURP, HMGB2, HOPX, HPS4, HSP90AA1,
HSPA4L, HSPB1, HSPH1, HTATIP2, HYAL1, HYI, IGFBP1, IKBKE, IL17RB, IL1RN, INMT, KDM2B, KLF10, KYAT3, L3HYPDH, LAG3, LAPTM4B, LIMS2, LPIN1, LPIN2, LRRC8A, LSM10, LYPLAL1, LYRM2, MAFB,
MANF, MAP2K6, MAP3K5, MARCO, MBD1, MC1R, METTL8, MPV17L, MRPL23, MRPS28, MTAP, MYO7A, NAMPT, NCAPD2, NEAT1, NGDN, NGEF, NNT, NOP58, NR1I2, NR2C1, NREP, NRG4, NUCB2, NUDT1,
NUDT16, NUDT19, OGFRL1, ONECUT1, OSBPL2, P2RY1, PAPSS1, PARP16, PEBP1, PECAM1, PEG3, PEX26, PFDN2, PFKFB1, PHLDA1, PIGP, PLA2G6, PLK3, POLR2H, POLR3G, POR, PROM1, PRR5, PRSS8, PRXL2B,
PRXL2C, PSPH, PTP4A1, PUS7, PYCR3, RAB20, RAPGEF4, RARB, RBP1, RCL1, RDH11, RETREG1, RGS16, RGS5, ROPN1L, RPS4XP3, RRP12, RRP15, RRS1, SAE1, SALL3, SDSL, SEC14L4, SFI1, SIL1,
SLC10A2, SLC13A2, SLC22A5, SLC25A33, SLC25A37, SLC25A51, SLC29A1, SLC2A1, SLC46A3, SLC5A6, SLC7A2, SMARCA2, SND1, SNRK, SNX10, SOCS2, SPNS2, SRM, SRXN1, ST3GAL5, STBD1, SUGCT, SULF2, SULT1D1P, TAGLN,
TEFM, TGFBR2, THRSP, TIE1, TIMM10, TK1, TLCD2, TM7SF3, TMED3, TMEM37, TMEM51, TOMM5, TOR1A, TPRA1, TRAPPC6A, TREH, TRIM24, TSEN15, TSKU, TSTD1, TTC23, TTC27, TTC33, TUBB3, TXNIP,
UBIAD1, UGDH, UPP2, USP2, VNN1, VNN3P, WEE1, XYLT2, ZBTB22, ZGPAT

Experiment: NR1I3 KNOCKIN BACKGROUND MOUSE GSE40120 CREEDSID GENE 3071 UP
